Organism: Mus musculus
Source: Enrichr library RNAseq Automatic GEO Signatures Mouse
Set type: genes differentially expressed between conditions of a GEO RNA-seq study

Up-regulated or higher (250):
Arrb2, Lilra5, Ctla4, Cd3d, Ifi30, Dusp2, Il2rg, F10, Agap2, Iigp1, Tmem106a, Gbp8, Ptpn6, Pdcd1, Gpr33, Cybb, Cxcl16, Cxcl9, Ccl19, Arhgap25, H2-M2, Csmd1, Sit1, Il18rap, Cd52,
Cd200r1, Traf1, Irf8, Sdf2l1, Il21r, Cd180, Lacc1, Slamf7, Gsap, Cd3e, Sh2d2a, Acp5, Ly6i, Ltbp2, C1qa, Mpeg1, Otulinl, Mki67, Lcn2, Casp1, Tnfrsf4, Wfdc17, Sema4a, Capg, Ccdc88b,
Cd86, Ctsz, Hvcn1, Cd4, Cd48, Ccl1, Ptpn22, Ctsc, Cd247, Tlr2, Nek6, Xcr1, Cd200r4, Hpgds, B2m, Ms4a7, Il12rb1, Ctsw, Ubash3a, Cd3g, Ctsa, Klrb1b, Plbd1, Ptpn7, Lat,
Il7r, Rgs10, Lcp2, Psmb8, Adgrg5, Clec4n, Rab37, Ddhd1, Rab32, Def6, Igha, Trpm2, Rasgrp1, Aim2, Bcl2a1b, Myo5a, Vav1, H2-Q7, Cdk1, Clmp, Xcl1, Arhgap11a, Lilrb4b, Tbxas1, Ms4a4b,
Gpr65, Cd68, Batf, Glipr2, Tgtp1, Sp140, Ly86, C1ra, Itk, Serpina3h, Fpr2, Cd5, Tnfaip2, Pnpla7, Cd74, Clec7a, Relb, Myo1f, Ccl8, Clec12a, Nlrc5, H2-DMb1, Spi1, Nfkb2, Thy1,
Rgs1, Ctss, Casp4, Cfb, Fcer1g, Hck, Nfkbie, Septin1, Rasal3, Itgb2, Lpcat2, Ccl5, Apol7e, Lst1, Gas2l3, Ikbke, Rab7b, Tap1, Gcsam, Clec4e, Col3a1, Slc26a4, Cd300c2, Mab21l3, C1qc,
Trbc1, P2ry14, Ciita, H2-Eb1, Aif1, Serpina3g, Clcn7, Acod1, Procr, Havcr2, Stra6l, Fcho1, Lhfpl2, Cd72, Pira1, Fxyd5, Matk, Pik3r5, Nlrp1b, Tlr11, Fcgr3, Gpnmb, Trbc2, Top2a, Cdca2,
Cd8a, Cd53, Trac, Csf2rb2, Pilra, Fcgr2b, Tfec, Zc3h12a, Sirpa, Csf2rb, Slamf8, Cenpe, Il27ra, Saa3, Foxp3, Pstpip1, Cxcr3, Rgs19, Sh3bp2, Cd300lf, Trem2, Kcnn4, Itgax, Il4i1, Tnc,
H2-M3, Gbp5, Trpv2, Arhgap22, AI413582, Gpr132, Pld3, Dnase1l3, Tlr1, Cd84, Icos, Bcl2a1d, C1qb, Rinl, Batf3, BC023105, Cd6, H2-Aa, Cxcr6, Podnl1, Pla2g7, F7, Sp110, Glipr1, Itgae,
Atp6v0d2, Tyrobp, Tpx2, Cacnb3, Malt1, Foxm1, Lilrb4a, Tcirg1, Lta, Cd274, Zmynd15, Ncapg, Nckap1l, Fabp5, Etv6, Phf11b, Col5a2, Lgals3, H2-Ab1, Ahnak2, Tgtp2, Stat1, Incenp, Jaml, Lck

Down-regulated or lower (250):
1700012B09Rik, 1810010H24Rik, Abat, Abca8a, Acacb, Acadm, Acat1, Ace2, Aco2, Acsm1, Acsm5, Acss2, Acta2, Actc1, Adam28, Adamts5, Adcy5, Adcyap1r1, Add3, Adh7, Adrb2, Akr1c14, Aldh1a7, Aldh2, Aldh3a1,
Aldh4a1, Aldh6a1, Ankmy1, Aoc3, Aox3, Arhgef19, Asgr1, Atf5, Atp2b2, Bbox1, Bex2, Bmx, C1qtnf9, Ca3, Calml3, Capn13, Cbs, Ccdc3, Cd209a, Cd300lg, Cdh13, Cdkn1c, Celsr2, Ces1d, Ces1e,
Chrm2, Cisd1, Cldn10, Cldn8, Cnn1, Col4a6, Colq, Coq8a, Cox7a1, Cox8b, Coxfa4, Cpe, Crispld2, Cyp2f2, Cyp4b1, Cyp4f15, Dcdc2a, Dnaja4, Dnajb2, Dnajb4, Echdc3, Eda, Ednrb, Efhd1, Elapor1,
Elf5, Enah, Enho, Entpd3, Hlf, Epb41l4b, Esm1, Esrrb, Fat3, Fgfbp1, Fhl2, Fibin, Fign, Fitm2, Fkbp4, Fmc1, Fmo2, Fmo3, Fmo5, Fry, Fsd2, Gabrp, Gabrq, Gdpd2, Gfra3,
Gfra4, Gid4, Gjb6, Glb1l2, Glis3, Gm19280, Gm28438, Gnmt, Grhl1, Grm4, Gsn, Gsta3, Gstk1, Hes2, Hs3st6, Hsp90aa1, Hspa4l, Hspb1, Hspb8, Hsph1, Hykk, Igf2, Igfbp6, Islr2, Itih2,
Itprid1, Iyd, Jade1, Jph2, Kcna1, Kcna6, Kcnh2, Kcnn2, Kif21a, Klf15, Klhdc7a, Lgals12, Lnx1, Lrrc26, Lrrc4b, Lrrn3, Lurap1, Ly6g6c, Magix, Map3k20, Map3k7cl, Ebf3, Mat2a, Mccc2, Megf6,
Mgat3, Mlxipl, Mpz, Mtfp1, Mtus2, Myh11, Myh8, Myl9, Mylk3, Nat8l, Ndrg4, Ndufaf7, Ndufv1, Nfe2l3, Ngef, Npas2, Nrarp, Nrxn2, Nt5dc3, Olfml2a, Otud1, P4ha2, Palld, Pcdh9, Pclo,
Pcsk6, Pdk4, Pdzrn4, Peg10, Perp, Pgm5, Pir, Pla2g12a, Ccn3, Rbp4, Pon1, Ppara, Ppp2r2b, Ppp2r3a, Prdm16, Prkaa2, Prkag2, Prkca, Ptgr1, Ptpru, Rab6b, Rac3, Rassf9, Rbfox2, Rbpms2,
Rcan2, Rd3, Rgs5, Rnd2, Rptn, Sbspon, Scg3, Scnn1b, Scrn3, Sctr, Selenbp1, Sfrp5, Six4, Slc25a23, Slc25a34, Slc2a4, Slc35d3, Slc4a5, Slc5a3, Slc6a15, Sln, Sspn, Stip1, Stum, Stxbp6,
Sult1d1, Svip, Synm, Synpo2, Syt10, Sytl4, Tagln, Tbata, Tgfbr3, Thrb, Thsd4, Tmc7, Tnnt1, Tob1, Tox3, Tppp, Tspan2, Tst, Tyro3, Unc79, Upk2, Usp43, Vat1l, Wif1, Zcchc12

Set: Lung Profiles Mycobacterium Abscessus GSE140438 1
Study: GSE140438
